Set: TBCK
Species: Homo sapiens
Database: Enrichr library LINCS L1000 CRISPR KO Consensus Sigs
Set type: genes differentially expressed after knockdown, knockout, mutation or overexpression of the named gene
Resource: https://maayanlab.cloud/sigcom-lincs/#/Download

Up-regulated or higher (239):
WWC1, KLF2, CTSD, EPS8L2, DDX21, SERPINA5, MAFB, GLOD4, SCPEP1, KLHL24, TACSTD2, PPL, RELB, SLPI, PDZK1IP1, ITGAM, KRT7, SLC38A2, JMJD6, CEACAM1, PTGER4, STX1A, GPRC5A, MFSD1, TICAM1,
TGFA, PILRB, SERINC1, GALNT3, INAVA, STK38, KRT23, BPI, RPS27L, RRAGD, VLDLR, RNF44, IER5, IFIT1, CLDN7, GCNT3, PMAIP1, KRT19, SCGB2A2, GABRP, LTF, AOX1, ZC3H12A, PRNP, ATF3,
TNFRSF12A, FAP, CA12, FXYD3, NEU1, S100A7, PLIN1, CEBPB, DHRS9, SLC31A2, SP100, CCNG2, TTC9, HSPB8, SAMD9, WAC, SMPDL3A, NFIL3, PLK2, ENAH, PLOD2, ACSL1, CD38, IL1RN, AKR1C1,
PALLD, HSPA1A, KRT14, HMOX1, SIRPA, BCL3, HSPA6, CTSA, IRF1, NMD3, GPNMB, UPK1B, MYRF, SCD5, S100A9, IFI27, TFRC, SLC38A1, SAT1, ARHGEF3, SULT1C2, RPS6KB1, S100P, THBS2, MVP,
PLAAT4, PIK3CA, SERPINB2, ZNF281, LYN, DNAJB9, MYC, RBP4, DEFA4, AOC1, CXCL3, TRIM29, CDKN1A, MYO1B, MINK1, FHL2, EMP1, CDV3, LAMB3, KYNU, CCL20, RBMS1, CLTB, IFIT3, TPD52L1,
LCN2, CXCL1, ASS1, CFB, DDIT3, MAP1LC3B, EIF3A, KRT17, ZFP36, CCNL1, AMOTL2, IPO13, DHRS2, CCN2, MBD2, SERPINB5, SNAI2, AZGP1, PERP, USP3, F3, BTG2, SQSTM1, BIK, P2RX5,
KPNA4, S100A12, AKR1C2, TNFAIP2, SPINK1, MGLL, SAMD4A, NSUN5, AKR1B1, NFKBIA, EVI2A, TNFSF10, TRIB2, PAM, KLF6, PLAU, ELL2, PLAAT3, RRAGC, SLC2A6, DUSP5, MT1X, KLK11, RABGGTB, HSPB1,
ADM, CST1, KLK10, CITED2, PFKFB3, CASP10, ADAM10, PLIN2, SPRR3, FGF1, XAF1, ANXA1, PSCA, PTK2B, HSPH1, BAMBI, RIPK2, AREG, NRCAM, AKR1C3, CEACAM6, HTRA1, ATP6V1C1, TCN1, S100A11,
GADD45A, AIM2, CCN1, FOSL2, CD55, FNDC3B, PRSS23, ABLIM1, S100A8, EIF5, OPHN1, EGR1, CDH3, RND3, CASP7, DEPTOR, CALB1, MMP8, FRMD4B, ZNF706, PROM1, CLEC2B, RGS16, TSPAN1, VAV3,
ADAMTS5, RNF128, NT5E, DNAJB2, SENP6, CXCL8, TRAPPC6A, CRYAB, SOX4, AKR1B10, MAFF, TIPARP, G0S2, CSTA

Down-regulated or lower (247):
HMGN2, MFAP2, PSRC1, GAPDH, TNKS, WWTR1, CPOX, HMGN5, HPF1, HELLS, PUF60, GSTT1, CD99, LANCL1, COL3A1, RPS6KA2, CRIP1, ASF1A, FBXO5, SLC22A4, PPP1CB, SPAG16, CDH1, ELOVL6, PIMREG,
NID1, SIRT3, FSTL1, NSL1, PSMC3, FZD10, TARDBP, CCNF, CCNA2, CEP57, PRDX2, SYNGR3, OLFM1, MYH10, PCM1, BIRC5, PFKL, TMSB15A, BNIP3, FABP1, CLU, SLC25A15, RNASEH2A, POGLUT2, EIF1AY,
NCAPG, IGFBP2, OIP5, SRGN, HGSNAT, COL1A2, ATP5MC2, DHRS11, PPP2R1B, UBE2N, CPS1, FOXM1, L1TD1, CDK1, LAMA4, ATP8A1, NMU, NPTX2, CHEK2, GINS2, RPS5, SHCBP1, GINS1, CDCA4, CBR4,
PTK2, JAM3, UGT2B15, ASPM, PTP4A2, AKAP7, LBR, LRRC17, AXL, TBL1X, MLF1, HMGB2, KIF11, ADO, CBR3, NRGN, NCAPD3, SPC25, UNC13B, TAL1, PBK, NUSAP1, PRC1, E2F8, ACAT2,
ID1, CD40, CYBRD1, DPYSL3, FGFR3, SLC37A4, GAS2, CCNB2, UGT2B17, SORL1, GPM6A, CIT, ASH2L, PCP4, SUV39H1, SUCLG2, KIF18B, OXCT1, SFTPD, DCXR, ANOS1, MDK, KCNE4, BRCA1, HSDL2,
HYOU1, HMMR, CDC25C, TRMT5, SERPINB9, OGFOD3, HADH, IFT74, CACNA2D2, TNS1, SMARCA1, NEIL3, GTSE1, SETMAR, HMGB1, SRD5A1, DLGAP5, FADS2, CERK, ANP32E, NETO2, DDHD2, PRKDC, RPS4Y1, MAGED1,
SFTPA2, USP1, NSD2, ALDOC, CETN2, CKB, DLK1, LTA4H, TFF3, EPHB2, ATP2A2, PRKCA, KIF20A, HNRNPA3, IMPA2, CHCHD7, SKP2, PACSIN2, DDX3Y, FGFR1, COL18A1, NTS, SLC26A3, KANK2, AGPAT5,
DACH1, LGALS1, APLP2, MCM5, NES, RMI1, TPM2, FOXF1, INSIG1, SCGB1A1, NEFH, ECI2, EIF4EBP1, NDRG3, DEFA5, STT3A, HAL, KIAA0232, TEAD4, QKI, PSPH, TM6SF1, CDCA3, FASN, KIF4A,
KDM1A, KIF18A, ANGEL2, ERLIN2, GNB1, AKR7A2, RRM2, CLCA1, ACOT7, CRIP2, CYFIP1, NEK2, USP7, MFAP4, KDM5D, HMGB3, RAPGEF5, ABCC4, SPARC, CENPF, ANXA6, HAT1, ENO1, TUBA1A, DTL,
SUB1, RAD51AP1, ALDH1A2, KCNJ2, LMNB1, POLE2, PBX1, KIF15, MAP2K6, AURKB, CTNND1, NUCKS1, GPSM2, FTO, THYN1, DHFR, REEP1, MSLN, HLA-DQB1, ASF1B, RBM38, MPHOSPH9
